# BRD-K41322154

Organism: Homo sapiens
Source: Harmonizome dataset LINCS L1000 CMAP Chemical Perturbation Consensus Signatures
Set type: small molecule perturbation
Association: gene-small molecule associations by differential expression of gene following small molecule perturbation
Measurement: gene expression by L1000 assay

Increased expression (251):
RNASET2, ADGRA3, MSRA, EZR, GPRC5D, CALB2, PEBP1, PLA2G10, ZNF787, CA4, TRAPPC9, ARHGEF4, COLGALT2, MS4A3, CSF3, PAK3, SCAMP2, DOC2A, HPS1, DENND2D, FABP7, KLF2, CAPN9, COG7, A2M,
PGLYRP1, ECHDC2, TRH, FRZB, HSPA2, FCGRT, TGFA, SLCO4C1, GBA3, ZNF394, DEFA4, CHMP2A, BPI, IGSF1, GPM6B, THBD, BBOX1, FRAS1, S100A6, LILRA2, NDUFA3, RPS11, SPRING1, AOC1, PI3,
ADGRL3, SLC22A6, CEACAM8, SPINK4, FOXO3, USP2, SLC47A1, LIPF, TREM2, CNNM2, ZBTB24, FHIT, HAO2, CORO1B, GNG3, NKAIN1, UGT2B28, CLDN18, BEST2, MT1F, TCTN2, PLVAP, GRIK5, MYO16, CNTN2,
FLT1, ATP13A1, ECE2, PRDM1, RAB6B, SULT4A1, VILL, CAMK1, ITM2B, SMPD2, MICAL1, TP53TG1, YIPF1, CFAP70, FTL, CYTH4, MAOB, TENT5A, HEYL, SNN, EPX, MAP2K3, EDEM2, UGT2A3, MAPK3,
DNAJC4, COX6A1, CRYBB1, PRR34, ATP4A, HPCAL1, LITAF, PLBD1, RGS6, TMEM115, THNSL2, SNX3, ASB6, CSRP2, OSTM1, OSBPL1A, SLC12A3, MYL9, BMP2, OLA1, RGL1, UGCG, ZNF835, NRXN1, OPHN1,
IER5, TADA3, SOWAHC, CLN8, ABHD14A, SPAM1, IFNB1, GYPC, SLC35D2, SSR3, NECAB2, P3H2, RPL36, CDHR2, FCGBP, TRAF3IP2, MAFF, SIGLEC5, RNASE3, RENBP, LMTK2, ADIPOR1, APOC2, PLEKHO2, KIF5A,
KLK12, GKN1, ARPC5L, ZC3H12A, MED9, BSG, SERPINA3, PADI2, MOB3B, RPRM, MAPRE1, CHPT1, FCER1G, RPL14, ERCC1, CHIC2, ELAVL4, MAPKAPK2, GAP43, MAGT1, ATP6V0E2, PRG2, SERPINI1, PIGQ, AKR1B10,
TEX10, CERS4, ZNF91, ARID5A, JMJD6, RPIA, EDA, PTN, NMU, FZD8, IL1B, CXCL14, FSHB, PRG3, DNAJB1, DNAJA4, TMBIM4, MYCN, SPRY2, PARM1, SH3YL1, VPS11, PJA1, RBBP5, SLC17A6,
MT1M, ACSS3, KCNK7, ASAH1, CACNG3, BAIAP3, RUVBL2, ABCG4, KCNE4, SEMA6D, LYL1, NEURL1, SYN1, KBTBD11, CHIA, CRYAA, SPATA2, CRNN, AVP, MT1G, CD177, CPNE6, FICD, NPIPB3, GPD1,
USP14, BIN3, F3, HTRA1, INHA, NDRG4, PCDH12, PELI2, RPS27A, RHOH, EDNRB, CHRNA1, PRKAR2A, GSN, SOX2, CRCT1, ARVCF, HOXA4, TMEM59L, TSPAN7, ATOH1, KCNQ2, COX5B, PTPRB, CAPN3,
BBLN

Decreased expression (218):
TNFAIP1 PKD1 AGGF1 ZNF334 CETN3 SULF1 VPS54 LMO7 VGLL3 UPK1B RARS1 ATXN1 ZNF318 PCID2 PAXIP1 NBN MAVS TRIP11 PTPN13 MAP4K5 NIT1 BACE1 TRAPPC11 PDE10A EXOSC7
DRD1 RPGRIP1L FNBP1 RAB23 RNF111 ROCK2 MN1 LNPEP SGMS1 SLCO1B3 WASHC5 RDH11 DDX23 INTS8 RPL32 STX17 CDK2 CDC42BPB TXNL4B GOSR1 UPF2 POLR3B GALT UPF3B GRAMD2B
RFX7 DCAF6 PCDHA2 LGALS14 DOCK9 RBFOX2 CBX1 QSER1 IL15 FOXC1 NYNRIN IFI16 RPS18 ELF2 BBS7 PKD2 NSMAF NOAZFP NEK9 VPS72 DNASE2B ZNF266 ANKH EMSY CEP72
TUBGCP5 ZHX3 NEMF WASF3 LY75 FOLH1B SMAD6 MACROH2A1 BMP1 JPT2 ZNF415 DKK3 DSG2 DESI1 TMCO6 PSMA2 LRBA NEK7 IGSF3 EMC2 KIF26B HOXC13 EFNA5 VHL PTK7
CALB1 AICDA ZNF112 ADGRE1 SEC23IP EPS15 NUMB RPAP3 NDST2 RASA1 MXRA5 PLS3 LRP6 IFT22 AOPEP KLHL20 FCHSD2 PPWD1 CPLANE1 HDAC3 VAMP4 BICC1 ADA CLK2 CDC123
SLC23A2 FEZ2 FKBP15 ZNF214 IMMT SCARA3 ING2 RPL39L FOXA1 CUL4A COPS5 ZNF248 RAF1 WNT5A YEATS2 HS2ST1 SERPINA10 GLT8D1 SMR3A ZNF232 FBN1 CCT6A RWDD2A KIAA0586 RHBG
GNPDA1 RASSF9 AMACR MAGEA12 PDHX ARFGEF1 DDHD2 GBP1 CYP39A1 USP25 ZNHIT6 LRP1 VPS39 ALDH18A1 PTPN3 SNX27 DOK4 MRM2 FAT1 C1RL HLTF PTGIS LINC00939 PIK3R1 TDP1
CD80 PAFAH1B1 NBR1 HSD17B4 GLMN STK3 MAGEB3 DMXL1 FAM13C HNRNPR APOL1 HERC3 RAB11FIP2 BBS4 DDX52 TIA1 NECAP2 SYNC ACSL1 CDKN2A BTN3A2 DGKB MON2 MAGEA3 STEAP1
ZNF302 ANKRD26 ADAM12 ZCCHC24 OLFML2B OR3A1 ODAM SLC27A5 EXOC6B ACP2 XPC PSMB8 HTR2C HPF1 EPHB4 GPR6 SH3BP4 CPSF7
